Gene list: EC-18-TF61_10uM
Species: Homo sapiens
Database: Harmonizome dataset NIBR DRUG-seq U2OS MoA Box Gene Expression Profiles
Description: Dose=10uM, PF-429242, Site-1 Protease (S1P) Inhibitors targeting MBTPS1 (Novartis, 23661637)
Link: https://pubchem.ncbi.nlm.nih.gov/compound/23661637
Set type: drug perturbation
Association: gene-drug perturbation associations by differential expression of gene following drug perturbation
Measurement: gene expression by RNA-seq

Increased expression (41):
MT2A, EIF4EBP1, GNAS, MT1E, ATF4, UPP1, RPS2, RACK1, SNU13, SLC1A5, PHGDH, FTL, SLC3A2, FTH1, SSR2, RPS13, RHOG, RPL31, SHMT2, EIF1, RPL29, SERF2, TRIB3, RHOC, HDAC5,
CHAC1, PCK2, RPL37, MYEOV, SSR3, PSMB3, TNFRSF12A, TMSB10, PFN1, MRPL13, PPP1R14B, SLC7A5, ATP6V0B, APRT, KIFC3, TXNRD2

Decreased expression (45):
SCD, FDFT1, DHCR7, FADS2, FASN, CALR, ERG28, MVD, MUSK, SREBF2, MAGED1, MSMO1, QPRT, MVK, PCYT2, LMBR1, SDF2L1, SOAT2, SREBF1, KRT17, INSIG1, HMGCS1, JUND, SH3D19, DHCR24,
JPT1, SLC25A1, UBE2C, MYL6, LPIN1, MMAB, KRT75, TPM1, NSDHL, AP1M2, LAMTOR4, REXO2, CCT7, RRP36, ROGDI, ANAPC11, PPP4C, STARD4, DBI, HES6
